Organism: Homo sapiens
Source: Enrichr library Sciplex Drug Perturbation Signatures 2025
Set type: genes differentially expressed after treatment with a drug or compound
Resource: https://jaspar.elixir.no/

Up-regulated or higher (497):
AARS2 AATF ABHD18 ABHD5 ABL1 ACAD10 ACTG1 ACTR10 ACTR3C ACVR1 ACYP2 ADAM17 AFG2A AGAP3 AGFG1 AHI1 AK1 AKAP8L AMMECR1 ANKRD17 ANKRD28 ANP32B ARB2A ARFGEF1 ARHGAP15
ARHGAP24 ARHGAP6 ARID1B ARMC8 ASAP1 ASCC3 ASH1L ASH2L ATAD2 ATF6 ATG10 ATL2 ATP11B ATP2C1 ATP6V1H ATRX B3GALNT2 B4GALT5 BABAM2 BCL2L13 BICRAL BIRC6 BMPR2 BRAF BRINP3
BSDC1 BSG CA8 CAMKMT CAMLG CCDC14 CCDC186 CCM2 CCNT2 CD81 CDC14A CDC42 CDC73 CELF1 CENPK CENPP CERS6 CHML CHORDC1 CHST11 CISD2 CLASP1 CLCN3 CLTC CLYBL
CNOT4 CNST COA1 COCH CORO1C COX6A1 CPOX CPPED1 CPQ CPSF7 CR1L CREM CTDSP1 CTSC CUX1 CWC27 CYP20A1 DCAF10 DCBLD2 DCHS2 DDX17 DENND4C DHX36 DMD DNAH8
DNAJC6 DNHD1 DNPEP DOCK9 DTL DYNC2I1 DYRK1A EGLN1 EGR1 EHBP1 EIF3B EIF3E ELF2 ELP4 EMC3 EMSY EP300 EPB41 EPB41L2 EPC2 EPS15 ERBIN ERCC1 EXOC4 EXOC6
EZH2 FAF1 FAM135A FAM193A FAM20B FAM222B FANCC FARS2 FARSB FBXL13 FBXL17 FBXO11 FBXW7 FBXW8 FGF13 FHIT FRMD8 FRS2 FUBP3 G2E3 GABPB2 GABRG3 GAPDH GATAD2A GATAD2B
GCNT2 GIGYF2 GMDS GMPR GNB1 GNGT1 GOLGA4 GPATCH8 GPBP1 GPBP1L1 GPC6 GRB10 GRIPAP1 GSR GTF2B GULP1 H1-2 H2BC15 H2BC8 H3-3B HAT1 HBA1 HBE1 HBG1 HBG2
HERC1 HIBADH HIP1 HIPK2 HIVEP1 HLCS HMGCR HNRNPA1 HNRNPD IGF2BP3 IKZF1 IL17RA IMMP2L INO80D INSIG1 INTS9 IST1 ITFG1 KAT6A KBTBD2 KCTD20 KDM4C KEL KHDC4 KIAA1958
KIDINS220 KIF5B KIFAP3 KLHL20 KMT2A KTN1 LARP4B LDAH LETM1 LIMD1 LIMS1 LIN28B LIN52 LIN9 LNPK LPIN1 LRBA LRCH1 LRP6 LYRM4 MAN1A1 MAP3K5 MAPK1 MAPK8 MAPK9
MAPKAP1 MAPKAPK2 MAPRE2 MARCHF3 MARK2 MAST2 MBNL1 MCM4 MDM2 MEF2A MEIS1 MGAT5 MIMS2 MKLN1 MLLT10 MMS22L MOB1B MSH2 MTDH MTMR14 MTR MUSK MYL4 MYO1D MYO3B
MZT2A NAB1 NCAM2 NCOA1 NCOA2 NCOA4 NCOA6 NDUFAF6 NDUFB9 NDUFS1 NFATC3 NFE2L2 NFIA NLRP1 NMNAT1 NMU NOSTRIN NPC1 NR6A1 NRAS NUP153 NUP160 NVL OFD1 OGDH
OLA1 OPHN1 ORC3 OSBPL6 OTUD5 PARP1 PCCA PCMT1 PCNT PCYT1A PDE8A PDS5A PDSS2 PEX14 PHF14 PHF19 PHGDH PHIP PHTF2 PIAS1 PIBF1 PIGK PIGN PIGU PIK3C2A
PIK3CB PILRB PITRM1 PKP4 PLEKHA5 PMEPA1 POC1B POLA1 POU2F1 PPFIA1 PPIL2 PPP1R12B PPP6R3 PRIM2 PRKCB PRKN PRKRIP1 PRPF8 PRRC1 PSMD1 PTH2R PTK2B PUM1 PUM2 QRICH1
R3HDM1 R3HDM2 RAB10 RAB3GAP1 RAB40C RAB5A RAD51B RAPGEF1 RBM3 RBM33 RBM39 RBM41 RCOR1 RDH11 RERE RFX3 RHAG RHBDD1 RHBDD3 RIPOR3 RLF RNF111 RNF115 RNF168 RNF217
RNF24 RNGTT RPL23 RPL5 RPL8 RPLP1 RPS21 RPS23 RPS6KA3 RPS6KC1 RPS8 RPS9 RSRP1 RTF1 SAMSN1 SATB2 SCD SCFD2 SEC11A SEMA4B SENP6 SERPINA2 SESN1 SFMBT2 SGMS1
SIK3 SKA2 SKP1 SLC25A12 SLC25A25 SLC25A37 SLC35E2B SLC35F5 SLC39A11 SLC7A11 SLCO2B1 SMARCA5 SNAP29 SND1 SNRNP40 SNX1 SNX4 SORBS1 SOX5 SPECC1 SPG11 SPRED2 SPTB SREBF2 SRSF4
SSH1 SSR2 ST3GAL2 ST3GAL3 ST7L ST8SIA6 STAT3 STAT5B STAU1 STK24 STON2 STT3B SUMF2 SUMO2 SUSD1 SYAP1 SYNCRIP TAF13 TANK TASOR2 TBC1D23 TBC1D5 TBCE TBL1XR1 TCF7L2
TENM1 TET3 TFCP2 TFF1 TFPI TGFB1 THOC2 THRB THSD4 TLK1 TMBIM6 TMC6 TMEM120B TMEM123 TMEM131 TMEM164 TMEM209 TMEM41A TMOD3 TNFAIP8 TNIK TP53BP2 TPD52L1 TRIP12 TTC27
UBE2E1 UBE2K UBE2R2 UBE4B UBR3 UBR5 UBXN2A UBXN8 UGCG UIMC1 URB1 USP12 USP34 USP4 USP45 USP48 USP6NL VAC14 VEZT VPS13B VPS13C VPS54 VTI1A WASHC5 WDR45
WDR70 WDR75 WDR89 WWP2 XPO1 XRRA1 YWHAE ZBTB20 ZCCHC7 ZEB2 ZFAND6 ZFAT ZFPM2 ZFR ZMYND8 ZNF292 ZNF451 ZNF609 ZNF638 ZNRF3 ZRANB2 ZRANB3

Down-regulated or lower (499):
AAK1, ABCB9, ACACA, ACAP2, ACTN4, ADAM10, ADAM9, ADARB1, ADNP, AFF1, AGAP1, AGO3, AHNAK, AIG1, AKR1A1, ANK1, ANKRD11, ANKRD12, ANKRD27, ANTXR2, AP1G1, AP2B1, AP2M1, APOE, ARHGEF3,
ARID3A, ARID4B, ASF1B, ASPM, ATF7IP2, ATL3, ATMIN, ATP13A3, ATP1A4, ATP1B3, ATP2B4, ATP6V0E1, ATXN2, BACH2, BAZ1A, BAZ1B, BCL2L1, BCL6, BDP1, BICD1, BICD2, BMP2K, BNIP3L, BPTF, BRD10,
BRIP1, BRWD1, CACUL1, CALR, CALU, CAP1, CBFA2T3, CCDC137, CCDC91, CCNI, CCNL2, CCPG1, CCSER2, CCT2, CD164, CD55, CDC42BPA, CDCA2, CDIN1, CDK12, CDK4, CDR2, CDYL, CELF2, CENPE,
CEP350, CFAP161, CFH, CHCHD2, CHD4, CHD8, CHD9, CLIP1, CMBL, CMTM4, CNKSR3, CNTNAP2, COASY, COG5, COMT, COP1, CORO1B, CORO2A, CPEB1, CPED1, CRKL, CRPPA, CST3, CTBP2, CTDSPL,
CTNNA1, CTSD, CTSL, CUL1, CYBA, DDB1, DDX49, DDX6, DENND1B, DHCR24, DIAPH1, DIAPH3, DIP2B, DLK1, DNAAF5, DNAH14, DNAJC5, DNAJC8, DNM2, DSTYK, DYNC1H1, DYNC1I2, ECPAS, EDARADD, EEFSEC,
EIF1AX, EIF2A, EIF2S2, EIF2S3, EIF4G1, EIF4G3, ELOF1, ENO1, EPB41L5, EPRS1, ERI3, ESRRB, ETV6, EVL, FAM13B, FAM234A, FAR1, FARSA, FBH1, FBXL20, FBXO17, FBXO28, FBXO42, FLNA, FLNB,
FLNC, FNBP1, FNDC3B, FUS, FUT8, FXN, FYB1, G3BP1, GABRE, GBE1, GFPT1, GGA2, GLUL, GLYR1, GMNN, GNAS, GOLM2, GPC5, GRAP2, GRID1, GRSF1, GTF2E2, GTF2I, H2AZ2, HDLBP,
HEATR1, HECTD1, HECTD4, HIC2, HLTF, HNRNPF, HNRNPH1, HP1BP3, HSP90AA1, HSP90AB1, HSP90B1, HSPA5, HSPA8, IARS1, ICAM1, ICE2, IFT140, IFT25, IGF2R, ITCH, ITPR1, JAK1, JPT1, KAZN, KDM2A,
KDM5B, KHDRBS1, KIAA0319L, KIF13A, KIF14, KIF1B, KLHL18, KNL1, KNTC1, KPNB1, KRT18, KRT8, LARP1B, LASP1, LDHA, LHFPL2, LMBR1, LMNA, LOC112694756, LONP1, LRP10, LRP12, LRP8, LTBP1, LUZP1,
MACF1, MAGI3, MAGT1, MAP1B, MAP3K14, MAP4, MARCHF6, MAU2, MAZ, MBNL2, MBOAT2, MBOAT7, MBTD1, MCFD2, MCU, MED13L, MED15, METTL2B, METTL8, MFHAS1, MIA3, MICAL2, MOB3A, MPC1, MRTO4,
MSI2, MTCH2, MTCL1, MTFR1, MTHFD1L, MYB, MYDGF, MYO19, NAA25, NAP1L1, NAV1, NCALD, NCAPD2, NCOA3, NEBL, NEK7, NFATC2IP, NGLY1, NIBAN1, NIBAN2, NISCH, NOC2L, NPEPPS, NPHP4, NPLOC4,
NPM1, NR3C1, NRIP1, NSMCE2, NUCKS1, NUDT5, NUMB, NUP210, NUP54, NUP58, ODF2, ORAI2, OSBPL3, OTUD7B, P2RX1, P4HB, PA2G4, PABPC4, PACS1, PANK2, PARK7, PARVB, PBRM1, PCED1B, PCM1,
PDE3B, PDE4A, PEAK1, PFDN2, PHC3, PHF20, PHF21A, PICALM, PIKFYVE, PKM, PKN2, POLR1B, POLR2A, POLR3A, PPIP5K2, PPM1E, PPM1G, PPP1R12A, PPP4R1, PPRC1, PRC1, PRDX1, PRELID2, PRKAG1, PRKAR1B,
PRKAR2B, PRKCA, PRKCSH, PROC, PRRC2C, PSMA1, PSMB1, PSMD8, PTK2, PTP4A2, PTPRS, PUS7, RAB27B, RAB6A, RAB9A, RABL6, RAI1, RANBP3, RASSF3, RBBP4, RBBP6, RC3H1, RCC1, RCC2, RESF1,
RFX2, RHEB, RHOA, RICTOR, RNASE1, RNASE3, RNF130, RNF138, RNF157, RNF213, RNF216, RNF8, RPL15, RPL22, RPL29, RPL30, RPL7L1, RPS15, RPS18, RPS3, RPSA, RTL10, RTN4, RUFY1, RUNX1,
S100PBP, SAE1, SARS2, SBF2, SBNO1, SCAI, SDC3, SEC14L1, SEC24C, SECISBP2L, SEH1L, SEMA3A, SEPTIN9, SETD5, SFT2D2, SH3BGRL3, SIK2, SIPA1L1, SLA2, SLC1A5, SLC25A16, SLC25A42, SLC25A5, SLC27A5, SLC38A1,
SLC43A3, SLC6A6, SLTM, SMAD3, SMARCA2, SMCHD1, SMG1, SMIM44, SNRPB, SNX29, SOS1, SPIRE1, SPTAN1, SPTBN1, SREBF1, SRGAP2, SSBP3, SSBP4, ST6GAL1, STAT5A, STAT6, STRBP, STRIP2, STXBP5, SUB1,
SUPT6H, TAF3, TAF4, TBC1D22B, TCF3, TET1, TGFBR1, THADA, TIMP1, TLN1, TM9SF4, TMED10, TMEM117, TMEM181, TMEM41B, TNPO2, TNPO3, TNRC18, TOP3A, TOP6BL, TPGS2, TPM3, TPM4, TPR, TPX2,
TRAM1, TRAP1, TRIM27, TRIM33, TRMU, TRPC1, TRPM7, TTC1, TTC17, TTC28, TTC3, TUBA1C, TUBB, TUBGCP2, TUSC3, TXNDC11, TYK2, TYMS, TYW1B, UBE2G1, UBE4A, UBL4A, UBXN4, UBXN7, UCK2,
UGP2, UPF1, USP47, VCL, VCP, VDAC2, VIM, VPS35, VWDE, WASF2, WDR20, WDR76, WWC2, XPR1, ZBTB35, ZC3H15, ZCCHC9, ZFC3H1, ZFYVE28, ZMYM4, ZNF367, ZNF611, ZNF804B, ZSWIM8

Set: K562 GSK1070916 10NM 24H
